Organism: Homo sapiens
Source: KEA3, L1000FWD kinase drug targets library
Content: genes that change under drugs that target the kinase (L1000)

Genes (465):
LAMB1, ADH5, SUV39H1, IL1R2, LPCAT1, TP53I3, PLEKHM1, TAP1, ALDH3A1, PRKCQ, GPR87, PAN2, FYB1, ECM1, FN1, TP53TG1, ERBB2, PCGF2, PLAUR, DUSP6, DIPK1A, CHL1, ITM2B, ADAM12, TSKU,
SHCBP1, ABAT, TWIST1, CSF2RB, ITGB6, CD36, ARF3, TP53, DPY19L2P2, EFEMP1, DAZAP2, PHACTR2, VGLL4, ZCCHC10, NCALD, PIM1, PITPNC1, MCM7, BUD31, TRAPPC4, PMAIP1, FILIP1L, SCAND1, ATP8A1, KRT17,
SPON1, CIT, FSTL1, KIF5C, CSRP2, HMGB3, IVNS1ABP, VWA5A, ST6GAL1, MT1F, HMOX1, PEG3, NAT1, NAV3, CXCL9, MAGEA3, COL8A2, SLC35F2, DHRS2, DHRS7, CXCR4, STXBP2, DNAJB2, PCDH7, SCPEP1,
MAOA, NT5E, SPOCK1, AKAP12, NFIB, TFF1, EIF4EBP1, GTSE1, SOSTDC1, SPATA20, HLA-B, NOC3L, CXCL1, ABCC1, SLC31A2, DLK1, GLIPR1, SPRED2, CDC6, NR4A2, EREG, ZNF264, OLFML2A, GDPD5, SLC43A3,
PCP4, MYBL1, JMJD6, EFNA1, EXO1, DBF4, ETV5, RPS27L, UAP1, APOD, GOLGA8A, GABARAPL1, ITGA4, IGFBP7, NFATC3, CES1, PIK3IP1, PLK2, LRP8, SAT1, PDGFD, PNRC1, HMG20B, COL4A5, MEOX2,
NDRG1, CST1, POLR1G, TPM2, S100A8, IL1B, APOLD1, FKBP1B, COL13A1, NCAM1, RFC2, CALCA, AHNAK2, AGR2, GSN, CHI3L1, GBP1, LTB, PPP2R3C, FGFR1, CLEC2B, ADGRF5, DMBT1, PLAGL1, SULT1A1,
PSMB8, MAD2L1, AQP3, PHACTR1, CXCL14, C1RL, MFAP2, PIH1D1, SLC1A1, GALNT2, NLRP2, KLK11, CXCL3, LOXL2, PHLDA2, SPRY2, ATP2B1, SLC39A8, HPGD, PCSK5, STC1, HGF, SPATS2L, SERPINB5, F11R,
PUF60, TXNL4B, CTNNAL1, EMP1, COL7A1, FOXO1, ASXL2, COL4A6, ANP32E, MAP2K3, SCD, TSPAN8, SERPINE1, CHST2, EDNRB, PARP2, TGFB1I1, MCM10, CNR1, LMO3, CEACAM1, ZFP36L2, KLF9, SLC12A7, FGG,
PALLD, ADM, EPS8L2, MTHFD2, CTNND2, MMP8, NDRG2, CD55, FOSL1, TMBIM1, MRPS2, DGKA, MYH10, ERGIC3, CEP55, FGB, CALD1, MT1X, S100A10, SLC33A1, BGN, CXCL8, H2AC6, CDKN1C, DMXL2,
RGS1, HELLS, TSPAN4, KAZN, ENOPH1, PDCD4, CDH2, DSP, SLC7A11, IL32, DKC1, ASMTL, YTHDF1, SLPI, CCND1, LTBP2, MEG3, ABHD4, DNAJC6, SFTPB, UTP14A, ADD3, SORBS3, C7, TMT1A,
SPINK1, RRM2, SPRY1, SOD2, GBP2, BATF3, PLAU, ETV1, MRTO4, CHIC2, SHMT2, EEIG1, NRCAM, GINS2, PYCR1, ABCA8, DDAH1, PBX3, CA12, SNAP25, DUSP5, MINK1, ORC6, MSLN, RABGAP1L,
GALNT14, NIP7, TRPV2, KDELR3, PSMC3IP, GYPC, SLC16A1, ARG1, TM4SF1, GADD45B, ACOT9, KRT14, PDE4B, SFN, PLA2G2A, MED16, AKR1C2, CILP, SLC7A7, CENPN, HSPA2, MUC16, AHI1, BUB1, IGFBP5,
ENC1, FBN2, RETREG1, C5AR1, GLUL, OFD1, PXDN, DCT, FEN1, SRPK1, RASSF2, PMP22, TTC3, TRIP13, SCNN1A, TNS3, GNAS, OSBPL1A, GNA11, MYH9, ASNS, SSH3, IER3, ST3GAL5, CEACAM6,
HTRA1, HOXA5, MAGEA6, RAD23B, AKR1C3, SIPA1L1, ABLIM1, PAEP, NEBL, PTPRN2, PLPP1, RBBP8, GOLGA8H, STEAP1, AARS1, PEX11A, TMEM47, MGP, HGD, HOMER1, NIBAN1, RPIA, CEP57, SH3BGRL, PRPF4,
ARHGAP29, ASS1, FBXO5, YARS1, TNIP1, ODC1, ASCL1, CDC25A, AGAP1, MAF, RGS2, COL11A1, NCK1, VCAN, RIDA, RND3, MUC4, FASN, PECAM1, TNFSF10, ITGAV, POLR3K, LYPD1, GGH, SOX9,
NBPF10, SMAD3, AKAP13, SP110, DKK1, TGFA, EIF5, SATB1, ADGRG1, SNAPC1, PLOD2, MAP7, RFC5, C1S, SFTPD, VCAM1, GSTA1, IL2RG, IKZF1, TFF3, NEFL, TGFBI, C1R, CRYAB, DNM1L,
CCL18, FABP4, ELF1, TFB2M, TENT5A, SFTPC, MLPH, TRIM22, BSG, DUSP4, FAM3C, UGDH, GABRP, SCG2, AKR1C1, COL4A1, STOM, SIX1, ALG13, MEIS2, ZBTB18, FGA, CLDN10, DIO2, JUNB,
MMD, BCL3, PHGDH, CREM, UBQLN2, AKR1B10, PHLDA1, COL10A1, GOLGA8B, C3, STAT1, BHLHE41, MGLL, TLR4, CLIC4, GPR183, MKNK1, DTL, MAMLD1, MDC1, FOLR1, SERF2, TAGLN, MALL, SLC1A4,
PBK, ACKR3, RAP1GAP, H2AZ2, MSRB1, CALU, PDIA3, EPN2, TRIM29, HAUS7, MMP11, SLIT2, ORAI3, TRIB2, PDLIM1

Set: MAP2K1.MAP3K1.MAP3K2 CPC013 A549 24H:BRD-K05104363-001-02-7:10
